LJP005 HA1E 24H-PF-431396-0.37
Homo sapiens, Enrichr library LINCS L1000 Chem Pert

Set type: genes differentially expressed after treatment with a drug or compound
Resource: https://clue.io/

Up-regulated or higher (30):
ADD3, AGL, AKR1C3, CDKN1A, CTSK, CYBA, CYP1B1, DOK5, FBLN1, FHL1, GDF15, GPER1, GPRC5A, ITM2C, KLF4, L1CAM, LIMCH1, LITAF, NREP, PLPP3, RETREG1, RGS5, SCD5, SLC1A1, SOX4,
SYNM, TACC2, VAT1, VDAC1, YPEL5

Down-regulated or lower (25):
RBP1 UAP1 MT1M MT1HL1 HMGB2 GZMB MT2A CXCR4 MT1G PPIF PPBP MT1H SERPINB2 STAR MT1X MT1E CHI3L1 MT1F PSPH EIF5 CLEC11A CD14 RPL37A MCL1 UFM1
